24hr methyldopa
Rattus norvegicus, Enrichr library TG GATES 2020

Set type: genes differentially expressed in rat or human cells and tissues after a compound
Resource: https://toxico.nibiohn.go.jp/english/

Genes (414):
Abcc2, Abcc3, Abcc4, Abcg8, Acaca, Acbd6, Ackr4, Acot7, Acox3, Adam18, Adamts9, Adora2b, Aff4, Afp, Agl, Agmo, Aifm2, Akr1c3, Aldh6a1, Alkbh5, AMD2, Amigo1, Amigo3, Ammecr1l, Ankh,
Anxa7, Arl5a, Arl6ip1, Asah2, Asb3, Asf1a, Asl, Asns, Aspm, Atp1b1, Atpaf1, Aurka, Aurkb, Bad, Bag3, Bclaf1, Bmf, Bub1, C14h5orf52, C2h4orf46, C5h1orf50, Ca3, Ca8, Cacybp, Cadm1,
Camkmt, Casp3, Casp7, Casq1, Cav2, Ccdc125, Ccdc66, Ccna2, Ccnb1, Ccng2, Cd38, Cd53, Cdc20, Cdca3, Cdca8, Cdh13, Cdk2ap2, Cdk5r2, Cdkn2aip, Cdkn3, Cebpz, Celf1, Cenpl, Cenpw, Cflar,
Chd9, Chordc1, Cks2, Cldn10, Cldn14, Cmtm6, Cnot6l, Cntn3, Cobl, Coro2a, Crebzf, Creld2, Crem, Csrp1, Ctsc, Cux2, Cxhxorf38, Cyb5b, Cyp26b1, Cyp3a23-3a1, Cyp4a1, Cyp4a8, Cyp8b1, D7ZEM2, Ddah1,
Ddc, Ddhd1, Ddias, Ddit3, Ddx50, Depdc1, Dhrs7b, Dhx40, Dlg1, Dnaja1, Dnajb1, Dpy19l3, Dtx4, Dtymk, Dut, Ech1, Eci1, Ect2, Edem1, Ednra, Ehhadh, Eif3l, Eif4ebp2, Elovl5, Epha4,
Ermp1, Etv2, Evpl, Extl2, Fabp5, Fads1, Fads2, Fads3, Fam184a, Fbxo21, Fbxo33, Fndc4, Foxm1, Fzd6, G0s2, Gars1, Gas5, Gbp7, Gckr, Gde1, Gdi2, Ghrl, Gjb2, GM10698, Gna12,
Gpbp1, Gpt, Gsta3, Gucy1b2, Gulo, H1f0, Hacl1, Hao1, Hao2, Harbi1, Hars2, Hcn4, Hcrt, Hdac1, Hdac2, Hey1, Hmgn2, Hmmr, Hnrnpa1, Hnrnpa2b1, Hnrnpa3, Hnrnpdl, Hsdl2, Hspa9, Hspb1,
Hspb9, Hsph1, Idi1, Ifnar1, Igfals, Iglc1, Igtp, Il10ra, Il1r1, Incenp, Inhbc, Inhbe, Insr, Iqgap3, Ireb2, Irx3, Itga6, Kcnma1, Kctd5, Kif11, Kif18b, Kif20a, Kif23, Kifc1, Klf6,
Klhl2, Klhl24, Krcc1, Larp4b, Ldaf1, Cdk1, Ldhd, Lgalsl, Lgr4, LOC100912167, LOC102549483, LOC102549521, LOC102555751, LOC102557529, Lyst, Magi3, Manea, Maob, Map1lc3a, Mapk9, Mapre3, Mcrip2, Mdp1, Meox2, Mettl16,
Mex3b, Mki67, Mlec, Mrps27, Msn, Mthfr, Mtmr12, Mvd, Myocd, Nap1l1, Narf, Ndst1, Nectin2, Nek7, Nhsl3, Notch4, Nox4, Npas2, Nrbp2, Nrep, Nup54, Nupr1, Nusap1, Olr59, Onecut1,
Opcml, Oplah, P2rx7, Pabpc1l2a, Pak1ip1, Pbk, Pclaf, Pcp4l1, Pdcd4, Pdia5, Pdk1, Pdk2, Pdxp, Per2, Pex11a, Pgrmc2, Phf20, Phf6, Phf7, Phtf1, Pkd2, Pklr, Pla2g12a, Plekhb1, Plet1,
Plgrkt, Plpp2, Cimap1a, Ppcs, Ppfibp2, Ppp2r5e, Prc1, Prim1, Prkcz, Prmt2ip, Prune1, Psmb9, Pspc1, Pygl, Qsox1, RAB11B-PS1, Rab22a, Racgap1, Ralgps2, Rasd1, Rbfox2, Rbm20, Rcan1, Rcan2, Rcbtb2,
Rdx, Rhbdd1, Rhbdf1, Rnf141, Rnf151, RT1-S3, Rtn4, Sall1, Sbk1, Scd, Scn1b, Sec22a, Sec63, Sema3d, Serpina6, Serpina7, Sertad1, Sgpl1, Shcbp1, Siae, Skic3, Slc25a10, Slc25a15, Slc25a42, Slc26a1,
Slc27a5, Slc35c2, Slc3a1, Slc45a1, Slc46a1, Slc4a4, Slc5a1, Slc6a6, Slc6a9, Slc9a2, Sltm, Smc2, Smc4, Socs2, Spc25, Spmip11, Spsb4, Srek1, Srpra, Srrm2, Srsf1, Srxn1, Ssb, St8sia3, Stac3,
Stat5b, Stau2, Stk40, Stra6l, Sult1c3, Sult2a2, Tacc3, Taok1, Tardbp, Tbl1x, Tbl1xr1, Tbr1, Tceal9, Tcf19, Tfe3, Timm29, Tlcd1, Tm9sf3, Tmed7, Tmem132e, Tmem144, TMEM170, Tmem238l, Tmem35a, Tmem47,
Tmem50b, Tnfrsf12a, Tnfrsf9, Tnfsf13, Tnmd, Tom1l2, Top2a, Tra2b, Trabd, Traf4, Trib1, Trim23, Trim36, Trim5, Tstd3, Ttc8, Ttk, Tuba4a, Tubb5, Tyms, Ubac1, Ube2h, Ube2t, Ube4b, Ugt2a1,
Ugt2b1, Uhrf1, Usp3, Utp15, Vnn1, Wdr13, Wipi1, Yrdc, Zfand2a, Zfp236, Zfp503, Zkscan1, Znrf2, Znrf3
